GSE133516_5_v_6_kat7_human
Homo sapiens, Harmonizome dataset RummaGEO Gene Perturbation Signatures

rna molm13 ctrl d3 cell line wildtype days knockout day3 human vs rna molm13 kat7ko d5 cell line days knockout day5 human (RummaGEO, )

Study: GSE133516
Link: https://rummageo.com/term-search?q=GSE133516
Set type: gene perturbation
Association: gene-gene perturbation associations by differential expression of genes across RNA-seq samples from NCBI GEO
Measurement: gene expression by RNA-seq

Increased expression (814):
PCBP1, MMP2, SLFN13, VPS18, PTGES2, RCOR1, DUSP10, CD48, PPARG, CTNNA1, MIA3, MSRB1, CNPPD1, SLC25A35, GRK6, GCM2, PILRA, ST20-MTHFS, EPOR, SERINC2, RAB3D, EMC3, TOP1MT, CEMIP2, CCR2,
FANCD2, HIP1, LRRC10, DCAF11, PDXK, SESN3, PDLIM7, ZNF175, RAB43, GCM1, FBXO43, TKT, TOLLIP, FANCI, BMF, RASGRP3, ALDH16A1, RBM38, DHDDS, BCL2L11, MGAM2, TMTC2, ZNF641, NCAPD2, PPIAP39,
RARA, GNB2, SIRPA, CAPZB, SPRED2, BRPF3, GTSE1, H2AX, DHX34, TCF19, IKBKG, TBCB, GPR108, NADK, GUCD1, CAPNS1, ZBTB7B, BTG1, NCALD, RAD9A, MCEMP1, CCND3, LPXN, ARHGDIB, SHC1,
NCF4, IDS, IRF6, SPPL3, CST3, BPI, PKM, DENND1A, ACER3, TPRG1, TEDC1, E2F2, SLX1A, CPVL, FXYD5, STK35, TSPAN14, JMJD7, NUTM2E, LITAF, PAFAH2, KCNJ2, FNDC3B, NHSL2, ARHGAP1,
GAPT, RBM15, SFTPA2, TRAPPC9, IKBKE, CLCN4, COTL1, NCF2, FIG4, ZNF266, RELL1, MTMR14, CTSD, CENPO, C12orf57, RNF121, ZFYVE27, TTC31, OGG1, LMF2, MEFV, ATP6V1B2, FOXO1, RHOG, NLRP2B,
IL1B, PFKL, NAPSA, APOC1, KCNE1, SLCO1B1, VDR, KCTD17, APH1A, HEBP2, ANKRD22, TMEM238, IL13RA1, NHERF1, MYT1, GFOD1, ADA2, S100A6, SPNS3, C19orf25, CMPK2, MFSD2A, PPDPF, VPS16, STIM1,
ING1, ATP6V0D1, SUSD1, SSH2, TMEM143, GPX4, MBOAT1, TMEM52B, SIRPB2, WASF2, ADGRG5, ACAA2, ABHD12, THOC6, PPP1R3E, IL1RN, CFP, NLRC5, FGR, CDC42EP4, RELN, NOTCH2NLC, ADAM15, ESYT1, GUSB,
TRAPPC1, PAQR4, DAPP1, QSOX1, RHOBTB2, VASH1, ADCY7, HSPA1L, ANKRD44, FCAR, MICU1, RFLNB, MYCL, FCER1G, TNFRSF1B, SEMA4C, ERC1, DNASE2, ASF1B, GPR45, GIPC2, PLD3, B3GALT5, CSF2RB, CCNB2,
POU3F3, TMEM71, FICD, RAD9B, LASP1, C6orf89, CANT1, ANKRD33B, SNF8, SDCBP2, DPYSL3, METTL9, HIPK1, ITGB7, HHEX, FTL, ZNF250, CDC25B, SPINT1, MEX3D, CNGA4, MXD3, TNN, SMOX, PHLDA1,
ARRB2, DUSP6, CPSF1, GNAS, HAL, PIP4P1, GIT2, AGTPBP1, OAZ1, PDE4B, TSHZ3, TBC1D10B, KLF4, NINJ1, SACK1D, NACC2, MTMR11, CLEC12A, ARID5B, PTTG1IP, CCDC97, TSLIG3C, SLC39A1, S100A11, PRDM11,
FAM89B, CKLF, TOMM40L, AP5B1, UBOX5, VPS11, PSMB9, ACADVL, NRGN, TGFBR2, PINK1, ZNF213, NFATC2, MPZ, SLC2A9, OSTF1, KAT2B, P2RY13, MARCHF1, TOX4, PPCDC, MEGF9, KBTBD11, SKI, PCNX3,
MXD1, EIF2AK3, ALDH1A2, MYBPC2, TMED9, CD101, NAIP, PCIF1, CTSZ, RNASE2, PGM1, CDCA5, HMCN1, DOCK4, NIBAN2, CDR2L, C19orf47, GNPTG, LILRA5, CDH23, ACO2, RALY, GPAT3, DUSP16, PPP1R11,
DHFR, TBC1D1, PIGT, SUV39H1, TBXAS1, TP53BP2, PHF19, GRN, MIDN, ITM2C, CASP4, JRK, FBP1, BST2, CERK, FAM43A, DPP3, LTB4R, RASSF3, SLC2A8, SH3BP5L, USB1, ICAM3, PLXDC2, IFI30,
NRBP1, CYB561D1, CILP2, TFE3, SDF4, BCL2L1, DHRSX, ST3GAL6, ZBTB3, IL6R, CPQ, ANXA2, CNN2, SSH1, TRAF3IP2, OGA, MAF1, BLOC1S1, GLIPR2, TTI2, ZNF703, AGTRAP, RGS19, ARHGEF10L, P2RX4,
SH2B3, FAM111A, RNASEK, CDCA8, RALGAPA2, SAMHD1, CARD6, RAVER1, DGCR2, EFHD2, CDC20, MICAL2, AOC1, FGD5, SMIM12, STUM, CNTN3, XRCC3, CPT1C, CNPY3, HBEGF, LILRA6, GNAI2, RMND5B, SLCO4C1,
FEZF2, CPNE2, DNAJC5, NPC2, CD36, PSTPIP1, IRS2, EMC10, CD300LF, SLC10A3, KIF2C, NELFE, MPEG1, TREM1, FUCA1, PIGC, OXCT2, ZNF672, VASP, PPT1, NACC1, ZBED11, PI4KA, HJURP, OR4F15,
B2M, SLC8A1, SDSL, MKNK2, CTSA, MGAT4A, LPIN2, MON1B, MUTYH, TATDN2, RNF138, TPRA1, USP25, RETN, ITGB2, SERPINB2, CSF1R, BAG6, ABCC10, PFN1, FPR2, LRP3, IRAG1, COPE, TNIP3,
SLC25A20, HPSE, FLOT2, HPS1, HSD11B1, TAPBP, CD300LB, SNX27, ESPL1, MT1X, NRM, HLA-C, PRKCA, SLC25A44, ATG4B, ARHGAP27, FOXJ2, UCK1, E2F8, ITPRIP, GPR68, CXCR2, CSRP1, EPG5, SLC45A4,
EHD1, RNASE6, PLAGL2, PRICKLE1, CX3CR1, CYP1B1, KIFC1, ETV7, PLEKHO2, RGS18, SHKBP1, LTB, NATD1, VCL, GMPPB, UBL4A, TBC1D20, RAB32, GPR137, SERPINB10, C1orf162, SLC1A4, SIRT6, KCTD12, MAFG,
SMAD7, ZDHHC24, TMEM121B, SORL1, NDOR1, SYNE3, C19orf81, PKMYT1, GPR82, NRP1, SUSD6, IPCEF1, PPP1R16B, RMI2, LMNA, PLAC8, TK1, MED29, WIPI1, PIP4P2, SLC39A7, ZNF200, TLE3, RAP2B, GPR141,
IMPA2, LRRC14, RNASE3, REPS2, FTH1, SLC22A15, FUT8, NAGA, LRP10, CYBB, SIGLEC9, SNX19, ARPC1B, NIBAN1, STX3, IQGAP2, RHBDD2, KIF20B, PGAP6, RBM23, HLA-E, ITPK1, ARF5, HMGB3, PLEKHA2,
ZNF319, OSER1, P2RY6, SPC24, NOTCH1, SNRNP25, LRRK2, CHI3L1, VIT, ZNF784, KL, CHST2, KIF22, DMXL2, MAP3K6, PLK1, CCNF, ZDHHC12, MYZAP, IQGAP1, VPS72, DNPEP, TMPRSS3, MIDEAS, CELSR3,
RAB29, PPARGC1B, TPRN, OLR1, PGAP1, CCDC149, SERPINA1, IDUA, CD244, TMEM45A, PACSIN2, SLC35A4, MARCKSL1, RNF130, SIGLEC10, RAB5C, SLC36A1, UNC45B, CITED4, KIAA1755, LAPTM5, MSL3, MAP3K5, RAB11FIP1, PIK3R5,
BBLN, RACGAP1, JOSD2, IER5L, HDGF, ACVR1B, HEXB, HEBP1, MOGAT1, RNF4, LPO, GNLY, VOPP1, TP73, CES1, TDRD9, RIPK1, STK39, TMEM107, TEX261, SH3RF1, IL17RA, ANXA1, RNASEH1, RASSF2,
CYP3A4, PRKCB, TMEM164, TUBGCP2, SYT12, ACD, VIM, KLF7, TRIOBP, CABLES2, JPH3, TRPM2, ZNF547, PECAM1, SEPSECS, S100A8, CETP, TLR4, DPYSL2, KIAA0040, KLRB1, EEPD1, GAS7, FXYD6-FXYD2, ADGRE1,
FPR1, CEBPB, ZNF652, ALOX15, MIGA2, MARF1, SELENOK, KLF13, LAMP1, STAT3, CDH24, CD2BP2, ERP29, ETV5, TLR9, CORO1A, GPR34, CLN3, ANXA5, SQOR, CCNA1, MYOF, TAPBPL, CRELD2, ELF4,
EGFL7, RAB4B, ARHGEF39, RAB8A, MIIP, SIAE, PRDM1, WDFY2, CLCF1, GMPPA, ADAMDEC1, GPR18, THBD, SMCR8, TBC1D24, COL21A1, STX11, PCNX1, TIPE2, KCNE3, TENT5A, SLAMF7, PRMT2IP, SLC39A13, TSC2,
AIF1, FBXL5, MSRA, INSR, USF2, GABARAP, KIAA0232, MLKL, AP1B1, PCED1B, PCSK5, EPHB6, MAP2K3, MAN1C1, PTPRJ, APAF1, AP2S1, DUSP22, TROAP, KIF20A, BMP8B, PTX3, ATXN1L, AFF2, TINF2,
CAP1, CORO2A, HLA-B, PLP2, ADAMTS5, HMGN2, TMUB2, NLRP1, RNF39, ST3GAL1, NKG7, RXRA, NFATC2IP, CDCA3, CASP1, ATP2A3, TAF6, XYLT1, RNF175, MAPKAPK2, SELENOO, UPK3A, PIWIL4, MPO, NLRP12,
NAT8, TTL, MOB3A, UBE2L5, JAK1, HLA-A, FOXM1, ADAT1, DLC1, RBM42, S100A9, APH1B, HMGB2, SLPI, PRR14, PPP4R1, NOVA2, FAM110B, SPATA33, HSD17B4, LDLRAP1, BIN3, FOLR3, SLX4IP, NAV3,
SIGLEC14, STX5, LILRA2, CASP2, FCGRT, DHRS13, PTPRCAP, GMEB2, GBA1, CACNA2D3, ALOX5AP, MMP28, FOXO3, RCBTB2, MICB, TLR2, ATOH8, SEC23B, SIRPB1, BLVRB, RNF166, PKN1, CEBPD, SLC22A4, TNFSF15,
CHAMP1, NAAA, CXCR4, IQGAP3, SLC12A6, ATF6B, SUMF1, IL10RA, NDRG1, CYBA, TOR2A, ST7L, VSIR, DPYD, FUT7, MMP24OS, INKA2, FZD1, OTULINL, SF3B4, MAPK14, CEBPE, GABARAPL1, CAPN2, LYZ,
AOAH, SEMA6B, PLAUR, UBAC1, LSP1, HMOX1, TAGAP, TMCO4, RHOU, SIGLEC6, HDAC4, ZNF366, MGRN1, CR1

Decreased expression (868):
RCL1, ERAP2, CCDC106, HSPG2, SLC35D4, GNA12, IL32, GBGT1, PODXL, SLC7A2, TEC, H2BC15, YBX3, EXOC6B, SAMD11, CCDC169, WNT10B, KIF3A, LRATD2, AKR1B1, ANKRD17, KCNMA1, DCAF4, AFDN, INTU,
SPATC1L, ZNF507, NAT14, EIF3D, MYH10, HOXA9, SLC29A4, NEIL2, ARHGEF12, NREP, ARMCX6, CCDC74A, EEF2KMT, SRPK2, RABEPK, NKAPD1, AHCTF1, EPAS1, INHBA, DLL3, MTFR1L, APOL4, TNFRSF8, POLI, PLEKHA1,
TMEM182, PIP5K1A, RPL22L1, PHC1, ZNF705G, CGREF1, DNAJC25-GNG10, RTN4RL1, UHRF2, TCEA3, PAQR7, GOLGA8K, PRR5, TBC1D19, PCBD1, ZNF792, NFE2L3, DHODH, SCMH1, LRFN3, AGK, TUBB4A, PTGR2, CDK6, RFX3,
ZNF286A, CERCAM, RTN2, DIXDC1, ALDH1B1, SPAG6, GCSAM, REXO2, DZANK1, TRIP6, S1PR5, HSPB1, TBL2, FPGS, GPRC5B, TMT1B, SHANK1, TAF4B, RHOF, AFMID, FAM174B, QTRT1, NT5C3B, RHOBTB3, NIPSNAP1,
SLC39A4, MREG, P2RX5, ACP6, FLVCR2, PRKD2, ZIC2, DCAF6, TBC1D2B, C15orf61, BTK, TTC28, ANKRD18B, FAM89A, NDUFAF7, MFGE8, TMEM161A, SENP6, ASPNAT, PPM1H, NOP16, EMILIN1, CCL28, HOXA11, MAGED4,
APOLD1, COASY, RAB40B, DYNLT5, KIRREL2, SEPTIN8, GPR63, SOX12, HSD17B8, CYRIA, PUS1, KCNAB1, P3H4, CARD11, CCDC170, UTP25, CCDC85B, ANKEF1, LARS1, BCR, DIPK1B, NPM3, CD109, PLPP7, CHST4,
TM2D3, SATB1, HOXA7, TREML1, GZMH, ZFR2, CXCL11, PCDHB8, RAB3A, ATP8B3, ICAM2, TCF12, ZNF618, LINC02610, IL18, CEACAM21, DOK4, POLR3G, MYO9A, ZNF761, METTL3, SIRPG, TGM5, SLC25A19, ZNF32,
TMEM154, NCR3LG1, DNAJC18, PRDX1, MEF2C, CCN2, NCAN, EIF3B, DTD1, LRRC34, FAF1, DNAJC16, WIPF1, HRC, LAMC1, RHBDD3, DCPS, ST6GAL1, EPDR1, B4GAT1, COL6A1, ATF7IP2, GRAMD2B, PPP1R35, PIK3C2B,
IP6K3, LRRC4B, ATP8B2, CES3, NPAS1, PBX3, ECM1, PLPPR3, ARHGAP44, ICA1L, TRABD2A, ACY1, COL24A1, MYEOV, ATF3, UGCG, PDE7A, NCOA3, PAPLN, PLAG1, SMTNL2, APBA2, PLEKHF1, GABRG1, RAVER2,
MTG1, GOLGA8N, GAMT, LMO4, MYB, ARHGAP23, KAZN, SATB2, HHIPL1, DENND11, CPNE8, PEAK1, KAT7, ARMCX3, CCND2, DEAF1, OPN4, NAT10, PHLDA2, DYNC2I1, NME3, TMEM177, CDK18, TOGARAM1, DUSP2,
ECI1, ALDH5A1, PPT2, SNURF, CLYBL, AFF1, JMJD1C, TTC38, CHST11, ZMYM2, SUN1, MS4A7, KLHL20, ODF2L, KRT18, PLEKHA5, NHERF2, NPPA, ZBTB33, GNG7, PTPMT1, SYNJ2BP, GIPC3, SLC37A3, SNAPC1,
BMP10, HAPLN4, RCN1, EIF4A2, SGMS1, ZNF521, IRGC, CEP70, FBXO17, CELSR2, ZMAT3, PDE4A, PWWP3A, PHF14, DYNC1LI2, ALKBH3, PARP8, H2AC11, KCTD1, ASTN2, IRAK1BP1, ZSCAN2, MGLL, SESN1, RIMKLB,
BCL9, TESMIN, INSIG1, MZB1, H2BC5, DLGAP4, BIVM, TBX3, DNAJC1, ZFP57, C1orf198, SMIM3, IL12A, LAMP5, SPINT2, BMPR1A, PEG3, SLC45A3, CHRNA5, TWNK, EXOSC5, CBARP, INF2, LIMA1, GLYAT,
MSR1, PHLDB1, CD163L1, GGT1, BNIP3, ATF5, RASAL2, POLR1D, KANK4, JCAD, WASF3, CSPG4, NRBP2, MEIS1, NCS1, PEX10, FZD9, DUSP9, MATK, FAM216A, BPIFB1, EPHX2, CD7, PECR, ACACA,
KDM1B, KDM5B, ANKRD16, RABGGTB, PLXNA3, ADSS1, WWC1, AMN, CUL7, LANCL3, CPEB2, TMEM209, PHGDH, IFNAR2, TGIF2, STMN3, PRR5L, C17orf58, PACS1, NUB1, MYO6, SETD6, GNL3, TASL, SGSM3,
BMPR2, NFS1, UBE3D, AXL, OPTN, NRG4, REPS1, NUDT8, ENTPD6, SLC25A4, B4GALT2, CLASP1, CCDC50, RMND1, ULBP1, RFX7, GIPC1, FDXR, COMMD3-BMI1, ZC4H2, GGT5, AGAP1, CMTM7, SBF2, ZBTB44,
EVI5, ZHX3, BTN2A2, SUOX, GPR157, FASTKD4, KCNQ4, SELPLG, MTO1, MXRA7, DHX32, NEU3, ZCCHC7, LRP5, ABI2, PARD6G, STON1, SEMA3F, REXO5, FAM86B1, COG7, NKX3-1, QTGAL, ANKS6, ADPRM,
EFNA5, NPRL3, MELTF, PCDHGC3, STXBP4, PRR7, HEYL, EIF2S3, F2R, NIPA1, PHKA1, TRIM7, PES1, DOCK6, EPB41L2, DRC8, DTNB, NCK1, HOXA10, DRG2, SLC22A5, IGLL1, GEMIN8, EGR1, WDR74,
DCTN4, OSBPL9, SPON2, MMP15, MTA3, COMMD3, PTRH2, RPRD1A, FLRT1, DNMT3B, CCDC85C, PALS2, CCR5, TTC7A, ADM2, ABCB9, EEF2K, TMEM67, CACNB1, CDKN2C, CEP85L, GPM6B, REEP3, SP140, CSNK1E,
TBC1D4, ANXA2R, ESYT3, FARSA, ADAM22, METAP1D, KITLG, ZPR1, MBNL2, RFTN1, WDR35, ACAP1, EPB41L1, YARS1, SYNPO2, QPRT, PEX5, ATF4, GJA3, MMP1, ARC, NR4A2, PCDHGA5, DOCK7, SLC60A2,
DPH6, CHRFAM7A, EPN2, RFX5, HDDC2, DOP1A, PTBP2, SAMD9L, ARHGEF7, HS3ST1, ATP10D, TANC1, SLC25A43, ZIM3, ANKRD27, ADAT2, RHBDL3, F13A1, ASIC1, PMM2, MLLT10, PHIP, SMIM20, PSD3, SLCO4A1,
FLT3, HESX1, PTPN3, MEX3A, ZYG11A, CYP3A5, ZNF354A, HAPLN3, SLC9C2, SHOX2, EFCAB10, INVS, KCNH2, SNAPC3, TBC1D16, FRMD6, AIG1, CCDC86, TMEM263, TEAD3, MGAT5B, BATF, CCND1, ERCC2, NYNRIN,
STXBP5, WNK1, TYW5, LTBP4, FLACC1, TRAP1, ITPRIPL1, ETV6, DNAI3, IL4I1, DENND2B, MAPK8IP2, ADGRL1, MYO7A, MRAS, ERLIN1, CABLES1, C3orf80, CYFIP2, STK17A, FYCO1, IGSF8, TMEM255A, SEL1L3, COQ8A,
SOCS2, GATD3, SLC4A11, RAB3IL1, RSAD1, CRADD, TMEM38A, ZNF283, PFDN6, CASP9, LGALS12, TRAF4, GRAMD1A, COL1A2, ENTR1, DENND10, RUBCNL, FLNB, USP40, DES, LZTS3, CDPF1, MYL9, CNOT6L, ITGA11,
SURF2, SERPINE1, RWDD2A, MAPK12, ZNF395, PITPNM2, STEAP3, DLL1, B9D1, THAP2, SLAIN1, PROSER2, CCT3, PDGFC, RABEP1, CCDC24, PGBD1, CNNM2, ARID2, EDA2R, DRC4, ARL2, HSPA4L, NAXE, DNAAF11,
PURG, PHKA2, PMEPA1, LPIN1, DHRS9, PHETA2, DDN, SPRED1, CRTAC1, PKN3, SPIB, IMPDH2, PCID2, SLC27A2, DIRAS1, PODXL2, TRIM16, CPLX1, SDHAF4, EIF4B, CARD10, MCCC1, FOXO3B, IGSF10, IRAG2,
ELFN1, SDC1, KIF26B, CTSG, MSI2, KANK3, FBXO16, CBR1, UCK2, HES7, ABTB2, NBDY, LETMD1, SNX2, COA4, CLEC2D, DACT3, CHST14, PAN3, ZNF512B, VSIG2, FAIM, GOLGA8R, DEPTOR, RNF208,
CUX2, NECAP2, SAMD13, PTPN7, MSRB3, CSTF3, MRPS18A, OBSCN, TDRD7, ULBP3, NCAM2, TET1, CSRP3, SNX24, PLXNA1, SLC8A2, TLN2, MORN2, POLR1E, RASGEF1A, XBP1, NPM2, ZBED6, TERT, PACSIN3,
HOXA5, TGFBRAP1, L1CAM, DCTN6, TACC2, FBXO10, ACTR3B, MCAT, SARDH, SLC33A2, DACH1, HECW1, GNE, GOLGA8O, SULT1C4, ARHGAP12, EBF3, RAB34, FOSB, VPS54, NAA10, BCL2, NME4, YRDC, TMEM150A,
TDRP, WNT7B, NEK3, ERO1B, NKD1, SYT15B, IFT122, ANGPT1, EARS2, PARVB, GGA2, DCUN1D5, CDK9, SH3YL1, COL5A1, SACK1H, GLT8D1, SGPP1, TARBP1, LDHAL6A, TJP3, REP15, NOPCHAP1, FBXO21, STYK1,
KCNN2, SLC6A13, KLHL23, JAG2, VWA8, FBXW9, ZDHHC14, NANOS1, BSPRY, BUB1B-PAK6, RCOR2, CADM1, SCLY, ZBED3, CD28, L3HYPDH, MYC, PRR29, PRSS12, PRKACB, ELOVL6, PCOLCE2, TLE2, UNC5C, NOL6,
EPOP, OTX1, NTHL1, NRARP, QSOX2, HOXA13, RWDD2B, CSGALNACT1, ZNF593, IGF2BP3, ARG2, AQP3, PGGHG, AJUBA, CCT8, NRTN, GNPTAB, PM20D1, CA2, PTGIR, NMUR1, BBS4, MPZL1, WDR59, LOC102724560,
RIPOR1, EIF2AK4, SMG1, EIF2A, ENG, E2F5, ADCY9, ETS2, RPUSD4, IVD, TMEM120B, SNX9, NEK8, MAP2K6, DNAJB4, LAMA4, CASKIN2, CYB561, PTK2, PLA2G4A, RANBP9, DNAAF2, ALDH1A3, GOLGA8Q, FOXP2,
HOXA3, H1-4, SKIDA1, TASP1, IFT88, DUSP14, HIVEP2, IGFBP7, STRIP2, GOLGA8S, ADCY8, RBKS, CTC1, DCP1B, GOLGA8M, VAT1L, ATP9A, DDHD2, CLIC3, LINC02762, MTSS2, LMLN, KANK1, FERMT1, KCNG1,
PLS1, FLT4, OCLN, DEPP1, IGF2BP2, EEF1A2, RNF207, TSPYL1, POU4F1, CAMKK2, PPFIBP1, NOB1, LINS1, PTPRN2, EPS8L2, ACER2, PRMT3, IL15RA
